# BRD-K87909389_alvocidib_HA1E_24_h_0.04_um

Organism: Homo sapiens
Source: Harmonizome dataset LINCS L1000 CMAP Signatures of Differentially Expressed Genes for Small Molecules
Set type: small molecule perturbation
Association: gene-small molecule associations by differential expression of gene following small molecule perturbation
Measurement: gene expression by L1000 assay

Increased expression (95):
MBD1, HSPH1, COG2, VPS4B, TERF2, LAPTM5, RRS1, TM4SF1, MRPS30, BECN1, CHI3L1, NR4A2, ITGA3, DNAJB1, FCGBP, AKAP8L, GCLC, WDR3, H2BC5, CTSZ, ZNF23, RSL1D1, DNAJB6, MMP13, MREG,
HSPA1A, PLEKHB2, DUSP6, DNTTIP2, TPGS2, CA11, HEBP1, SOD2, TFPI2, NACC2, HSPA6, MINDY1, DDX21, H2BC12, NUFIP1, TOB1, ALDH3A2, UTP14A, UTP3, SELENOP, PEG3, LYPD1, UBE3B, FOSL1, MSLN,
ABCF3, VWA5A, PTPRN2, SCG5, MXRA5, NMU, ACKR3, TMEM158, MMD, SCG2, NRCAM, CD44, HMOX1, PTGER4, MARCHF6, RMND1, 1060P11.3, RAE1, CASP1, FJX1, SAT1, CSNK1D, PRR7, PTPN12, CCDC6,
ARL4C, AGT, CHEK1, LASP1, CDCP1, ZNF274, CCDC68, DACH1, PRKACB, CEBPB, PRKAR2B, CKLF, CHERP, IST1, PCGF2, ID1, MICB, BCL6, FOLR1, CD163

Decreased expression (188):
RNF130 TUBB2A PSD3 ALDH1A3 COL14A1 PAIP1 DMD MTSS1 SGMS1 HPGD MYLK KRT5 EGF CH25H EGR1 SDC2 INSIG1 PLCB4 GSTP1 PIK3R1 TCN1 SQLE CREB3L2 SERPINE1 HAS2
ANPEP SFN IGHM TCF4 FBN1 SCGB1D2 IGSF3 BTG1 CCL2 UBB HAPLN1 CDKN1C ADAM10 BHLHE40 TGFBR3 NREP LUM ENPP2 CPA3 DLC1 TCL1A UAP1 TLE4 AQP3 AUTS2
H2AZ2 TP63 DBI SCGB1A1 ENTPD4 KDELR3 CD59 PDGFRA RDX CFLAR TIA1 FXYD3 CALML3 RPS11 CMAHP MOK MICALL1 STMN1 HMGCR NIBAN1 MZB1 NEBL H1-0 SPOCK1 XBP1
FXYD2 SFRP1 EVL SYNCRIP NKX3-1 TACSTD2 MATN2 RHOQ UBE2J1 MAPK13 MYBPC1 AZGP1 PLAGL1 CNN1 INHBA IGLJ3 LGR4 GSTA4 UGP2 GSTA1 DCN HNRNPA0 COL5A2 TNFSF10 HNRNPH3
SRSF3 SH3YL1 TMSB15A IER3 CBLB TTC39A TUBB3 UBL3 GNA15 LMCD1 ST3GAL5 PEBP1 PHGDH CREB3L1 TRAC LCK DEPTOR IGLL3P KRT14 CCL19 SNRNP25 ATP2C1 OAS1 INTS3 CBR3
PROM1 EIF5A TRIM29 CYP1B1 CSF2RB FKBP11 H1-10 ITGBL1 MAGED1 CKAP4 SUB1 BNIP3L PPP3CA HOMER2 OSBPL8 FN1 TNNC1 ATF5 APOD ACSL3 ELF5 ADGRG1 CDC25B IFI44L IGFBP3
RCAN1 GABRP KNG1 UCHL1 DDIT4 RHOBTB3 PNISR ALCAM IGHD IGLV2-23 CXCL12 LOXL1 NOTCH2NLA TXNIP SLC26A2 EIF1AX WNT5A SH3BGRL DEFB1 NME4 PTGDS NEK7 SKP1 ADI1 ME1
FGF13 MAN1A1 JCHAIN THBS2 CEP15 IDH2 NAP1L1 MARCKSL1 EGR3 SORD AMIGO2 TPM1 DPYSL2
